Gentamicin-2900 uM in DMSO-Rat-Primary rat hepatocytes-0.67d
Rattus norvegicus, Enrichr library DrugMatrix

Set type: genes differentially expressed in rat or human cells and tissues after a compound
Resource: https://ntp.niehs.nih.gov/drugmatrix/

Up-regulated or higher (235):
Abcb11, Abcf1, Abhd17c, Acta1, Acy1, Adh1c, Adprs, Ahcy, Alb, Apoa1, Apoa5, Apoe, Arfgef1, Arfrp1, Armcx3, Atf3, Atg101, Atosb, Atp5mc3, Atp6ap2, Atp6v0b, Atp6v1a, Atp6v1c1, Bag2, Bola1,
Bri3, Brms1, Btf3, Btg2, C1qbp, C2, Cav1, Ccng1, Cd63, Cdk11bl1, Cdv3l1, Cggbp1, Chd4, Churc1, Cideb, Cisd3, Cks2, Clns1a, Clp1, Cltc, Cnn3, Cnot2, Cnppd1, Comtd1, Cops4,
Copz1, Cox18, Cr1l, Cxcl9, Cxxc5, Cyp1a2, Dcakd, Ddx24, Dennd5a, Depp1, Diaph1, Dis3l, Dnajb9, Dnpep, Dot1l, Dsp, Dus1l, Dynll1, Dynll2, Eef1b2, Egln1, Esd, Fbxo7, Fem1b, Fetub,
Fip1l1, Fkbp1a, Flna, Furin, Gbe1, Gc, Gfer, Gipc2, Gpnmb, Grn, Guk1, Hbs1l, Higd1a, Hikeshi, HIST1H4B, Hnrnpk, Hspa5, Hspa8, Ifngr1, Immt, Irf2bpl, Isg20l1, Isyna1, Itgb1bp1, Itih4,
Itpa, Jun, Kat2b, Kdelr1, Klc1, Laptm4b, Ldha, Ldhal1, Lman1, Lmbrd1, Lmcd1, Macroh2a1, Manba, Manbal, Map2k1, Map4k3, Mgmt, Micos10, Mif, Mkln1, Mrpl16, Mrps33, Mrto4, Mtarc2, Mthfd1l,
Ndufb11, Ndufb8, Ndufs7, Nedd4, Nedd8, Nek9, Nme2, Nop53, Nsmce1, Ostf1, P4ha1, P4ha2, Pah, Pck1, Pdia3, Pdlim1, Pdlim5, Pfdn1, Pgam1, Pgk1, Phlda3, Plat, Plk2, Plod1, Pmpca,
Polr1h, Pon1, Ppp2cb, Psma5, Psmb7, Psmd13, Psme2, Ptprj, Rab17, Rad23b, Rbbp6, Rbbp7, Rbis, Reln, Rnase4, Rnf128, Rnf19a, Rnf7, Rnps1, Rpl12, Rpl6, Rps10, Rps15, Rps19, Rps20,
Rps3a, S100a16, Sars1, Sec11a, Sec11c, Sephs2, Serbp1, Serpina10, Serpina3c, Serpina3n, Sertad1, Sf3b2, Skap2, Slc16a3, Slc17a5, Slc40a1, Smox, Smpd1, Spp2, Sptbn1, Srd5a1, Srrm2, Stard7, Dst, Swi5,
Tagln2, Tgm2, Timm13, Timm8a1, Tjp1, Tmed10, Tmed9, Tmem222, Tmem256, Tmem43, Tmod3, Tomm22, Top1, Tpd52l2, Tpp1, Trappc13, Trim28, Triobp, Tubb4b, Tubb5, Ubl3, Ufsp2, UGT1A6, Urod, Usp3,
Usp5, Vdac2, Vegfa, Vps36, Vps72, Wdr12, Wfdc2, Xpo7, Xylb, Zfp644

Down-regulated or lower (365):
A2m, Abcc2, Acaa2, Acadl, Acta2, Adi1, Adora3, Adss2, Adtrp, Afg3l2, Auh, Agt, Akap4, Akr1c14, Akr1d1, Akr7a3, Aldh16a1, Alg5, Anp32a, Anxa5, Aox1, Apcs, Apoa2, Apoc1, Araf,
Arf4, Arf5, Arl6ip5, Armc10, As3mt, Asgr1, Asgr2, Asic3, Atad1, Atp5f1a, Atp5f1d, Atp5mc1, Atp5mc2, Atp5mf, Atp5pb, Atp5po, Azgp1, Baat, Babam2, Bach1, Bag3, Baz1b, Bmp1, Bsg, Btbd2,
Bud31, C10h17orf58, C17h6orf62-ps1, C1s, C3, C4bpa, C9, Ca3, Cacybp, Canx, Cavin3, Ccl2, Ccl6, Cct2, Ccz1, Cd14, Cd1d1, Cd302, Cd74, Cdc42, Cdc50a, Cdh17, Cdo1, Cfi, Cidea,
Clcc1, Clu, Coa5, Col18a1, Comt, Cops6, Cox7b, Cp, Cpb2, Creg1, Cryab, Csrp1, Cstb, Cth, Ctsd, Ctsf, Cycs, Cyp2c22, Cyp2e1, Cyp3a18, Cyp3a23-3a1, Cyp51, Dalrd3, Decr1, Dio3,
Dnajc3, Dstn, Dusp2, Dync1i2, Ebpl, Echs1, Eci3, Eif2s1, Eif4e2, Eif4ebp1, Ephx1, Ethe1, Exosc4, Fabp1, Fbxo9, Fgb, Fmo5, Fth1, Gabarap, Gadd45a, Gclm, Gda, Gdi2, Glod4, Glod5,
Glul, Gpx2, Grpel1, Gsr, Gsta3, Gstp1, Gstt3, Gtf2h5, Gypc, Havcr1, Hmga2, Hmgn1, Hmox1, Hnrnpa1, Hnrnpm, Hp, Hsd17b6, HSD3B, Hspb8, Hspe1, Ibsp, Icam1, Ilk, Insig2, Irak1,
Isca2, Itgb1, Itih3, Jtb, Kcna2, Kdelr2, Khk, Krcc1, Lage3, Lamp2, Lcat, Lgals3, Litaf, LOC120101643, LOC685548, Lypla2, Lyplal1, Magt1, Map2k5, Mapk6, Mgst1, Mmp2, Mpc1, Mrfap1, Mrpl17,
Mrpl32, Mrpl43, Mrpl53, Mrpl9, Mrps16, Mrps35, Mrps5, Msmo1, Mst1, Mtpn, Myh9, Ndfip1, Ndufb7, Nfe2l2, Ninj1, Nipsnap3a, Nit2, Nlgn2, Npm1, Nptn, Nptxr, Nqo1, Nr1h2, Nr1h3, Olig1,
Orm1, Osgin1, P4hb, Pabir1, Paics, Palm2akap2, Pbld1, Pcbp1, Pdia4, Pecr, Perp, Pgap6, Pgrmc1, Pi4ka, Pigr, Pkdcc, Pkp2, Plbd2, Plcg1, Plekhb2, Pmm2, Pmvk, Pnpla2, Pnrc2, Pofut2,
Pold4, Popdc2, Ppa1, Ppdpf, Ppp1ca, Ppp2ca, Prdx1, Prdx2, Prkci, Proc, Prps1, Psat1, Psma1, Psma4, Psmb2, Psmb3, Psmb4, Psmc1, Psmd2, Psmd5, Psme1, Psme3, Ptgr1, Pttg1ip, Rab11a,
Rab5if, Rack1, Ran, Rarres2, Rars2, Rbm3, Retsat, Rexo2, RGD1561181, Rheb, Rida, Rnaset2, Rpl10, Rpl10a, Rpl23, Rpl29, Rpl32, Rpl35a, Rpl39, Rps11, Rps17, Rps5, Rps6, Rps7-ps20, Rps8,
Rpsa, Rras, Rrp7a, RT1-Da, S100a10, Sar1b, Sarnp, Scp2, Sdcbp, Sdhd, Selenbp1, Selenof, Selenoh, Selenop, Selenow, Serpina3m, Serping1, Sert1, Sfr1, Sigmar1, Slc22a18, Slc25a10, Slc3a2, Slc48a1, Smad5,
Sod2, Sorbs2, Sqor, Srsf5, Stard10, Stk10, Sult1a1, Sult1e1, Tacr1, Taldo1, Tbca, Tbce, Tcp1, Tes, Tfam, Tgif1, Tgoln2, Timcc, Timm23, Tm4sf4, Tm9sf2, Tmbim6, Tmed2, Tmem14c, Tmem205,
Tmem230, Tmem254, Tmem50a, Tomm20, Tpm4, Tprg1l, Tpt1, Tram1, Trir, Tsc22d1, Tsen34, Tspan3, Ttc19, Tuba1b, Txn1, Txnl4b, Tyrobp, Uba3, Ube2g1, Ube2j2, Ubqln1, Ugdh, Ugp2, Ugt2b15, Uqcrc2,
Uqcrh, Usp14, Usp18, Vdac3, Vkorc1, Vps25, Vps29, Washc3, Wbp2, Wdr18, Ybx1, Yme1l1, Zfp36l1, Zmat2, Zwint
